Organism: Homo sapiens
Source: Enrichr library L1000 Kinase and GPCR Perturbations
Set type: genes differentially expressed after knockdown, knockout, mutation or overexpression of the named gene
Resource: https://clue.io/

Up-regulated or higher (300):
AAK1 ABCA11P ABHD6 ABHD8 ACR ACSBG2 ACSL6 ACTL7B ADAM18 ADAM30 ADAMTS7 ADM2 AFF1 AKAP4 ALPI ANKS1B AP3B2 APC ARHGAP1 ARHGDIG ARHGEF15 ARSB ASCL3 ASIC2 ASMT
ATF7IP2 ATP2B3 ATXN2 B4GALT1 BCORL1 BPY2 BRAP BRD4 BTNL3 C14ORF56 C6orf47 C8B CA7 CABP1 CAMK2A CAMK2B CAMKV CAMTA2 CASP5 CCDC82 CCDC9 CCIN CCL27 CCPG1 CCT6B
CDH4 CDIP1 CDK13 CEACAM3 CEACAM4 CELF3 CFAP410 CHD5 CHERP CHRNB2 CHRNB4 CHRNE CIRSR CLCC1 CLCN1 CLOCK CNOT4 CNTNAP3B CPNE6 CRTC1 CST8 CT62 CTDSPL CYP2U1 DCAF1
DGCR5 DHDDS DIO3 DNAAF8 DNAJC16 DOHH DOP1A DRD2 DRICH1 EDA EI24 EIF4EBP1 EMC1 EPHA3 EPM2A EPN1 EPS15L1 ERC1 ERC2-IT1 ERCC5 FAM110D FAM76A FBXO22 FBXW7 FETUB
FLJ20712 FOXH1 FRMD1 FSHR GAB1 GABRA3 GABRG3 GIGYF2 GJC2 GOLGA3 GOSR1 GPR132 GPR173 GRIN1 GRIN2B GSG1 GTPBP1 H1-6 H2AC4 HTR2A HTR4 HTT IFT54 IKZF1 IL22
IL36R INPP5B KCNC1 KCND3 KCNG1 KCNJ13 KCNJ6 KCNV1 KDM4A KDM8 KIAA0087 KIAA0753 KLF17P1 KMT2D LDHAL6B LFNG LHX6 LINC01565 LINC01711 LMTK1 LOC100131825 LOC100134713 LOC100506571 LOC100507284 LOC339290
LOC646934 LOC730227 LPAL2 LY6G6E MAGEC3 MAML3 MAP2K5 MAPK11 MAPRE3 MDM2 MECP2 MGAT3 MMP25 MOGAT2 MPPED1 MS4A5 MTMR9 MUC6 MUC7 MYBBP1A MYL7 NCLN NCOR2 NDST1 NFATC3
NKAIN1 NOD1 NOS2 NPAS1 NPY2R NR1I2 NR2F6 NR6A1 NRG1 NRSN2 NT5M NUDC NUP214 OR12D2 OR2F1 OR7A10 OR7A17 OR7C2 PAPOLG PAPPA2 PBX2 PCDH11Y PCYT1A PCYT1B PDX1
PDZD7 PEX13 PGP PHAF1 PHF14 PHF24 PHKA2 PLCB3 PNLIPRP2 POU2F2 PPFIA3 PRG3 PRKACG PRKAR1B PRM2 PROZ PRSS53 PRX PSORS1C1 PTGDR QTMAN R3HDM1 RABEP2 RANBP3 RBM26
REEP2 RFPL1S RNF32 RPA4 RPL37 SAYSD1 SBNO1 SCN2B SEMA7A SENP6 SH2D3C SHANK2 SHBG SHCBP1L SIGLEC8 SIRT5 SLC12A3 SLC15A1 SLC1A2 SLC1A4 SLC22A13 SLC22A14 SLC67A2 SLC6A13 SLC6A5
SLC6A9 SLC7A1 SLC8A2 SMAD5-AS1 SNRNP200 SNRPC SOCS7 SRPK2 ST8SIA3 STAM2 STOML1 SUGP1 SULT4A1 SYN1 SYN2 SYNJ1 TAOK2 TCP11L1 TEK TEX15 TLL2 TLN2 TLX2 TMEM59L TNFRSF13B
TNMD TNPO2 TNR TSBP1 UBE2D4 UBR2 UNC13A URB1 USP7 VPS13D VPS53 VWA7 WIZ WNT8B ZBTB14 ZBTB7B ZC4H2 ZCWPW1 ZFR2 ZNF391 ZNF549 ZNF550 ZNF75D ZSCAN32 ZZEF1

Down-regulated or lower (300):
DPYSL2, BNIP3L, SCAND1, PSPN, DUSP21, RAB7A, BTRC, JPT2, PSG11, ULK4, NKX3-1, RPL19, F2RL2, SPACA1, LLPH, VDAC3, PDE4A, CAST, SREK1, IDI2-AS1, LOC100130331, SNX17, RPL39, TIAL1, TMED10,
IFNA16, TAAR3P, APAF1, USP6, CREBBP, CCAR2, CEP72, NUDT13, KRTAP2-4, UBXN1, ACTR5, MYO7B, SUMO2, SSX3, PSME1, POLR3F, ZFY, CADPS, PTPN21, SH3BP2, ART1, PAFAH1B3, USP22, SAP30, RABGGTA,
GDNF, DRAP1, RBM34, PCIF1, ZBTB5, C19orf73, ERCC4, CHTOP, AMBN, TPM1, SCCPDH, BLVRA, COL4A3, PHTF2, PARP1, GTF2E2, ITGB5, PFN1, NEK2, GAPDH, COMMD3, RAP2B, ANGPT4, ASPM, OCLM,
CDCA8, TSG101, PBOV1, FOXE3, RPS16, RPS27, PCDHGB6, CENPF, COIL, TRAF2, PTTG3P, GIPR, SCRT1, DMC1, MMP11, CROCCP3, ZNF821, TROAP, RECQL5, ATP6AP2, PRKAR1A, MYRF, SH3TC2, NUSAP1, DSTYK,
ZNF154, EIF3F, OR7E24, KIF25-AS1, HMG20B, DCLK2, FBXW10B, KCNH6, TBPL1, AVPR1A, MCM10, PCGF3, USP49, F2RL3, TUBA1C, ZNF407, NACA2, CYCS, TLE1, UBE2D1, CLASP2, COG4, TIMM9, RPS6KB1, RPS19,
BAD, UBA3, NACA, MYEF2, RGS7, PTPRR, RPS3A, RPS15A, SOX14, NUP88, TEDC2, LRRC20, ABT1, DHX15, CAMSAP1, MYT1, RHEB, ACTR10, RAN, PDE6B, MCM7, NIN, TUBG2, TMEM259, SLCO1A2,
DDO, CRYGA, CCNB1, HNRNPDL, TRMO, RPS14, PRICKLE3, TOLLIP, PRP4K, CINP, RUNX2, FLAD1, SLC5A4, RFXANK, STX2, NFKB2, PDE11A, RFPL2, PTPRJ, VPS26A, SNW1, ILF2, TNFRSF4, NDUFAF5, ZNF460,
TRPM1, SOX30, RPSA, EIF4G2, NIT1, GRTP1, PLA2G2E, ATXN3, AURKA, KISS1, PSMB2, UBE2C, TMEM94, KIF18B, IL12A, C11orf58, IFNA4, CLTC, SLITRK2, GPR137, LINC00474, S100A6, HIF1A, FLJ21369, PRKD1,
VAX2, DDX28, IARS2, MYH13, KLHL22, ORC6, ARK2N, RAD51B, ILK, TBX5, EMILIN2, TP53AIP1, TAF4, DYRK1B, CTAGE11P, CDY1, ARPP19, FIS1, TOP3B, PLEKHF1, ASB4, HMGN4, H4C6, ANXA2, RBL1,
LHX5, BNIP1, LPAR4, COL19A1, GJA5, PMCHL1, JMJD6, KBTBD4, FH, ZNF440, TIMELESS, MSH4, SH2D3A, HEXA-AS1, RAD51, MMP20, RDH11, MAFK, SYNGR1, ZCCHC4, SLC45A2, TACO1, STK11, CHMP4A, PRKCA,
RPS23, FGF18, ZNF236, FKRP, ACTB, IL9R, SNX6, ZNF576, RPLP0, ANXA7, NUP93, DLD, ELK4, CEP97, NFKBIB, MYCBP, COQ8B, IL12RB1, CKAP5, ATG101, GHRH, ZNF174, MRPS12, NSL1, HCG4B,
ACOT9, FGF3, RPL13A, VEZF1, SPOCK3, WNT3, MATR3, NXT1, AURKB, MRPS2, PPIA, GABARAPL2, EXOG, SPPL2B, ZNF280A, MYO3A, AKIP1, MYH15, CACNA1G, SPART, TUBA1B, BPNT1, PSG1, PYGO1, RBMX

Gene set: PKN2 knockdown 96h A549
